# Trib3 C-Myc-Associated Ube3B-Mediated C-Myc GSE126258 1

Organism: Mus musculus
Source: Enrichr library RNAseq Automatic GEO Signatures Mouse
Set type: genes differentially expressed between conditions of a GEO RNA-seq study

Up-regulated or higher (250):
Thnsl2, Anxa5, Vwa5a, Bmp3, Timp3, Ccpg1, Itpripl2, Tmem176b, Ticam1, Tbx1, Dcn, Tns2, Ralgds, Phactr2, Serinc1, Dst, Xbp1, Chst4, Rarg, Grina, Plaat3, Trbv16, Pawr, Fabp4, Iqsec2,
Stmn2, Ttc39b, Tns1, Oasl2, Aoc3, Dnajc6, Hs3st3a1, Dnajc3, Creb3, Igkv4-69, Nebl, Fgfr1, Ell2, Prrg4, Abhd2, Cyp2e1, Apol9b, Faxc, Hspg2, Ppp1r9b, Fndc3a, Cavin2, Pls1, Tes, Cnr1,
Smpdl3a, Pde7b, H2-Q2, Tgfbr3, Pck1, Gata2, Frmd4b, Prss16, Cfh, Zdhhc15, Ern1, Tnfrsf1a, Gpr160, Rxra, Epas1, Bcl6, Rbms3, Ptms, Pdgfra, Armcx3, Lifr, Npr2, Bmp8a, Dusp4, Cebpa,
Tgm2, Cnpy2, Cdk14, Plpp5, Dlc1, Hp, Mycl, Tnfsf13b, Dram2, Taf9b, Cd82, Jchain, Ifitm2, Klra17, Derl3, Zbtb20, Isg20, Abca8a, Setbp1, Pald1, Anxa6, Dapl1, Acvr1, F2rl1, Prkra,
Anxa4, Fgfr3, Susd2, Lipe, Cpne3, Pea15a, Frmd6, Steap4, Actn1, Abtb2, Tmem204, Crebl2, Ifih1, Nr2f2, Dnajb9, Chid1, Exoc6b, Gcnt2, Zbtb4, Plxdc2, Arxes2, Pou6f1, Mylk, Rai14, Fmo1,
Il13ra1, Mpzl3, Pon3, Rnd3, Abr, Ptprb, Satb1, C3, Ppfibp1, Sel1l, Gng12, Klf6, Igha, Pkp3, Saraf, Hsd11b1, Pcx, Fmnl2, Ppm1h, Ctsl, Galnt18, Rtn1, Cyfip1, Rhob, Fgl2,
Trdc, Cpq, Leprot, Lamp2, Shtn1, Atf5, Tspan9, Adgrl4, Rnf19a, Sytl3, Als2cl, Abca5, Slc1a3, Laptm4a, Stat3, Sccpdh, Cflar, Gramd1b, Skil, Ighg1, Creb3l2, Dap, Angptl2, Atp7a, Id2,
Niban1, CCL21C, AIM1, Il1r1, Nrp1, Serpinb9, Serpinb6b, Fndc3b, Mocos, Hsd3b7, Hs3st3b1, Dgat2, Anxa3, Igkv4-62, Smad1, Il15, Tspan7, Card10, Eid1, Parp12, Arrdc4, Gprin3, Parm1, Plscr1, Dsc3,
Sema4a, Selenom, Atp6v0a1, Slc16a5, Tppp, Scara5, Cpe, Obsl1, App, Rras2, Map3k8, Tiam1, Prelp, Il6st, Lamb1, Jun, Kdr, Olfm1, Hspa13, Sult1a1, Wfs1, Tent5c, Enpp4, Arhgap6, Susd6,
Ahr, Acaa1b, Znfx1, Samd3, Phf1, Irs2, Ero1b, Lima1, Scn7a, Cav1, Tmem176a, Nectin2, Id1, Flot1, Gca, Adgrf5, Osbpl3, Tbc1d4, Sec24d, Igkv4-70, Ptpn14, Utrn, Bhlhe40, Cpeb3, Capn2

Down-regulated or lower (250):
Brix1, Hdgf, Pabpc4, Kpna2, Thumpd1, Rbbp7, Rbm17, Shmt1, Msh2, Eif5a, Ctps1, Memo1, Rbmxl1, Rpf2, Hnrnpu, Apex1, Strap, Nup62, Exosc6, Taf5l, Smyd2, Nup205, Rcor2, Hsp90aa1, Nup85,
Nop56, Srm, Dazap1, Timcc, Xrcc6, Rpa2, Polr1b, Timm9, Nudcd2, Exosc1, Api5, Rev1, Hira, Cnot9, Tipin, Ppp1r8, Eif1ad, Snrpf, Tcp1, Polr1a, Cdca7l, Nudc, Nifk, Heatr3, C1qbp, Dtymk,
Anp32e, Phb2, Supt16, Kpnb1, Ddx10, Ldha, Fbl, Uchl3, Bzw2, Erh, Ruvbl2, Tcerg1, Utp20, Cad, Rcl1, Ahsa1, Gnl3, Umps, Nucks1, Zbed4, Cse1l, Anapc5, Psat1, Nudt5, Nup155,
Nol9, Tomm5, Kat2a, Nup160, Cct3, Lmnb2, Cbx5, G3bp1, Ppat, Fus, Tardbp, Cstf2, Rsl24d1, Paics, Dctpp1, Gpatch4, Ebna1bp2, Myef2, Gm15387, Cdk2, Park7, Akap12, Taf1d, Snu13, Anp32b,
Rfc4, Mif, Mybbp1a, Exo1, Lyar, Tdg, Ndc1, Bcl7a, Hnrnpdl, Mrpl3, Pa2g4, Nop10, Srsf1, Hnrnpl, Pkd1l3, Tfdp1, Eif3b, Wdr75, Rpl5, Parp1, Psmd8, Ftsj3, Hnrnpd, Dap3, Ipo5,
Mak16, Ptcd3, Zfp422, Dis3, Nop58, Ddx27, Hmgn1, Wdr36, Atad3a, Gm16867, Ino80e, Psme3, Clns1a, Ppp5c, Kansl2, Utp18, Mrpl15, Nsd2, Dgcr8, Snrpd1, Dot1l, Prim1, Exosc2, Brca2, Npm3,
Sf3b3, Cecr2, Pes1, Aatf, Hmgb1, Gart, Taf4b, Snrpb, Atic, Naf1, Rrp15, Smarcc1, Ppil1, Tomm40, Ptprs, Hnrnpab, Gemin5, Timm50, Noc2l, Cct8, Ptbp1, Eif2s1, Nle1, Polr3h, Ppan,
Wdr43, Usp39, Ankrd13b, Bccip, Lsm2, Ak2, Ola1, Ilf3, Rrp1b, Ptma, Lsm4, Cacybp, Nopchap1, Usp1, Recql4, Actl6a, Trmt6, Uba2, Ruvbl1, Tbrg4, Rsl1d1, Pold2, Ybx1, Orc2, Nolc1,
Psmd7, Mrpl19, Impdh2, Rangrf, Tex10, Wdr12, Cdca7, Snrpd3, Kars1, Pfas, Ran, Dkc1, Set, Nutf2-ps1, Sephs2, Chd1, Orc6, Nhp2, Eif2a, Nop2, Serbp1, Elp1, Adarb1, Gtf3a, Mpp3,
Myc, Smpd4, Ddx21, Eftud2, Nob1, Rcc2, Lsm6, Nat10, Mrto4, Sae1, Frat2, Wdr5, Nup133, Prmt5, Nup43, Ckap2, Ahctf1, Btbd8, Fig4, Rrp9, Metap2, Trim28, Slc19a1, Rfc1

Study: GSE126258
